LJP008 HCC515 24H-dasatinib-1.11
Homo sapiens, Enrichr library LINCS L1000 Chem Pert

Set type: genes differentially expressed after treatment with a drug or compound
Resource: https://clue.io/

Up-regulated or higher (109):
SELENOP, NEAT1, HCAR3, TXNL4B, EFHC1, TUSC3, GABARAPL1, SPP1, ALDH5A1, SLC4A4, IGFBP1, EFNA1, FGL1, XIST, FGB, PIK3C2B, SLPI, CXCL5, ZNF331, CYB561, GLRX, H2AC6, ERBB2, TCEAL4, LCN2,
PEG3, F13A1, CARMIL1, C5, DLG5, MAPT, WIPI1, DEFB1, WDR19, ENPP1, PBXIP1, DSP, CP, VNN1, ATP2B1, CTSA, ISYNA1, HGD, AKR1C2, MARCHF8, PON2, BSDC1, CPD, ADD3, XBP1,
TXNRD1, PSAT1, CPNE3, SPATA20, CAPN1, NUPR1, ASS1, RSRP1, DPP4, PXDN, CYBA, TPP1, C3, TTC39A, KDM3A, TOX3, SPON2, LPGAT1, CIRBP, RARRES1, MYO6, CTH, CEBPD, NID2, NFIL3,
PAEP, FGG, HMOX1, CA12, TRAK2, IFITM1, CFB, DNAJC12, RBM47, HAL, DHCR24, SEL1L3, AKR1C1, AKR1B10, UGDH, CTSD, SLC2A10, OAT, MUC1, SPINK1, MAP7, FCGBP, GPX2, AKR7A2, S100P,
CPS1, CLDN7, PDZK1IP1, FGA, SCNN1A, VAT1, PTP4A1, BEX3, RABAC1

Down-regulated or lower (99):
- IER3 (immediate early response 3)
- AP1S2 (adaptor related protein complex 1 subunit sigma 2)
- CXCL12 (C-X-C motif chemokine ligand 12)
- PHLDA1 (pleckstrin homology like domain family A member 1)
- MGP (matrix Gla protein)
- NPTX1 (neuronal pentraxin 1)
- CDC42EP3 (CDC42 effector protein 3)
- CAVIN1 (caveolae associated protein 1)
- EZH2 (enhancer of zeste 2 polycomb repressive complex 2 subunit)
- EPHB2 (EPH receptor B2)
- TPM1 (tropomyosin 1)
- TGFBI (transforming growth factor beta induced)
- EFEMP1 (EGF-like fibulin extracellular matrix protein 1)
- CCND1 (cyclin D1)
- CCL2 (C-C motif chemokine ligand 2)
- FOXD1 (forkhead box D1)
- SPOCK1 (SPARC (osteonectin), cwcv and kazal like domains proteoglycan 1)
- CALML5 (calmodulin like 5)
- ME2 (malic enzyme 2)
- CTNNAL1 (catenin alpha like 1)
- HBEGF (heparin binding EGF like growth factor)
- EPHA2 (EPH receptor A2)
- RFC3 (replication factor C subunit 3)
- TGFA (transforming growth factor alpha)
- TNS3 (tensin 3)
- POSTN (periostin)
- DUSP7 (dual specificity phosphatase 7)
- CDC6 (cell division cycle 6)
- NFE2L3 (NFE2 like bZIP transcription factor 3)
- CTSH (cathepsin H)
- NREP (neuronal regeneration related protein)
- PTGER4 (prostaglandin E receptor 4)
- VSNL1 (visinin like 1)
- WNT5A (Wnt family member 5A)
- TFRC (transferrin receptor)
- PLAC8 (placenta associated 8)
- CCN1 (cellular communication network factor 1)
- MELK (maternal embryonic leucine zipper kinase)
- DLC1 (DLC1 Rho GTPase activating protein)
- KCNN4 (potassium calcium-activated channel subfamily N member 4)
- TM4SF1 (transmembrane 4 L six family member 1)
- TNC (tenascin C)
- CCNE2 (cyclin E2)
- CD70 (CD70 molecule)
- SERPINE2 (serpin family E member 2)
- FOSL1 (FOS like 1, AP-1 transcription factor subunit)
- SPRY2 (sprouty RTK signaling antagonist 2)
- MGLL (monoglyceride lipase)
- TMEM158 (transmembrane protein 158)
- COL11A1 (collagen type XI alpha 1 chain)
- CD83 (CD83 molecule)
- GREM1 (gremlin 1, DAN family BMP antagonist)
- FOS (Fos proto-oncogene, AP-1 transcription factor subunit)
- FABP7 (fatty acid binding protein 7)
- SMAD7 (SMAD family member 7)
- LTF (lactotransferrin)
- SLC43A3 (solute carrier family 43 member 3)
- IGFBP5 (insulin like growth factor binding protein 5)
- SFRP1 (secreted frizzled related protein 1)
- SOX9 (SRY-box transcription factor 9)
- EGR2 (early growth response 2)
- CHIC2 (cysteine rich hydrophobic domain 2)
- GEM (GTP binding protein overexpressed in skeletal muscle)
- RRM2 (ribonucleotide reductase regulatory subunit M2)
- ALDH1A3 (aldehyde dehydrogenase 1 family member A3)
- CYTH1 (cytohesin 1)
- LGALS1 (galectin 1)
- STX1A (syntaxin 1A)
- LMO4 (LIM domain only 4)
- HPRT1 (hypoxanthine phosphoribosyltransferase 1)
- PLOD2 (procollagen-lysine,2-oxoglutarate 5-dioxygenase 2)
- TRIM2 (tripartite motif containing 2)
- CENPU (centromere protein U)
- SPARC (secreted protein acidic and cysteine rich)
- AXL (AXL receptor tyrosine kinase)
- RTN1 (reticulon 1)
- GPM6B (glycoprotein M6B)
- PLEK2 (pleckstrin 2)
- PAQR4 (progestin and adipoQ receptor family member 4)
- NFIB (nuclear factor I B)
- EPB41L2 (erythrocyte membrane protein band 4.1 like 2)
- FSTL1 (follistatin like 1)
- DMD (dystrophin)
- HACD1 (3-hydroxyacyl-CoA dehydratase 1)
- CYP1B1 (cytochrome P450 family 1 subfamily B member 1)
- BIRC5 (baculoviral IAP repeat containing 5)
- LMCD1 (LIM and cysteine rich domains 1)
- COL9A3 (collagen type IX alpha 3 chain)
- LIMCH1 (LIM and calponin homology domains 1)
- PDGFRA (platelet derived growth factor receptor alpha)
- CADM1 (cell adhesion molecule 1)
- H2BC8 (H2B clustered histone 8)
- CCN2 (cellular communication network factor 2)
- FZD7 (frizzled class receptor 7)
- ARL4C (ARF like GTPase 4C)
- POLE2 (DNA polymerase epsilon 2, accessory subunit)
- FXYD6 (FXYD domain containing ion transport regulator 6)
- PMP22 (peripheral myelin protein 22)
- PHLDA2 (pleckstrin homology like domain family A member 2)
